# pentolonium-3676

Organism: Homo sapiens
Source: Harmonizome dataset CMAP Signatures of Differentially Expressed Genes for Small Molecules
Set type: small molecule perturbation
Association: gene-small molecule associations by differential expression of gene following small molecule perturbation
Measurement: gene expression by microarray

Increased expression (97):
A2M, ABCA8, ACO2, ADAM8, ANXA10, APAF1, APCS, CARD10, CASP8, CCL2, CCND2, CDC14A, CFAP410, CHN2, CILP, CLIC5, CNTNAP2, COL17A1, COMT, CST1, CYBA, DGKB, DHRS12, DNASE1L2, DOK1,
DPF1, DRD2, EPB41L1, ERGIC3, FABP7, FGF4, FGFR4, FOSL2, GGT1, GRK2, H3-4, HAO2, HFE, HLA-DOA, HOXB1, HTR4, IBSP, IFNA14, IGLJ3, IL17RC, IL32, JPT2, KHDRBS2, KLHL18, KLHL29,
KLK10, KMO, KSR1, MC2R, MEF2D, MINDY1, MIR9-1HG, MNMIP1, MYOZ3, N4BP1, N4BP2L1, NDUFAF5, NRDE2, OXCT2, PCSK6, PDCD2, PDE6B, PDE8B, PHF8, PIK3IP1, PIP5K1A, PML, PRB1, PRKCE, PSCA,
PSMB9, PTPN22, RAD51B, RAG1, RND1, RPS4Y1, SEMA4F, SERPINB13, SNX29, SORT1, SPINK5, SPTBN4, STATH, TAT, TP53AIP1, TRAC, TRIM3, USP29, WDR59, ZBTB7A, ZFP36L2, ZNF154

Decreased expression (96):
ABHD4, ADTRP, AKR1B10, AMPD2, ANAPC2, APBB1, APOL6, ARC, ARHGAP22, ARSB, ATG2B, AURKC, BTBD8, C1orf115, C1QTNF1, C1QTNF3, CACNA2D2, CACNG4, CBY1, CCZ1B, CNIH3, CNTFR, DBNDD1, DEAF1, DNAJA4,
DUSP2, DZANK1, EXOC6B, FANCE, FBXL7, FLVCR2, FMO4, GARRE1, GEMIN8, GJA8, GNG7, GNL3LP1, HDAC9, HOXB2, HOXC11, HROB, IFI6, IL22, IPPK, IRF2BP1, KCNS1, KYAT1, LIME1, LRRC61, LRRK1,
LY6G5C, MAK, MICOS10P1, MMP3, MTA2, NPFFR1, ODF2, PADI1, PCOTH, PGAP6, PHKG2, PLEKHF1, PLSCR4, PPP1R3C, PRF1, PRR15L, PTK6, PTPRU, RGP1, RHOBTB2, ROM1, RPRM, S100A3, SCUBE3, SIRAL2,
SLC3A1, SLC68A1, SLITRK5, SLN, SMO, SMUG1, SPACA9, STAB2, STAG3L1, SYNGR3, TINAGL1, TLR2, TMC5, TMSB15A, TRABD, TTLL7, ZC3H12A, ZNF214, ZNF506, ZNF639, ZNF701
